Gene list: A549 PELITINIB 1ΜM 24H
Species: Homo sapiens
Database: Enrichr library Sciplex Drug Perturbation Signatures 2025
Set type: genes differentially expressed after treatment with a drug or compound
Resource: https://jaspar.elixir.no/

Up-regulated or higher (498):
AP1S3 TKT PRNP HOOK2 HDAC4 ALDH3B1 NRCAM CLTC HOOK3 TNFRSF1A CHD9 TCF12 B9D1 PTGR1 MIB1 VPS53 DBF4B ZFHX3 PALLD PIGU RAPGEF1 DUSP5 SKA2 NUSAP1 ATP8B2
LIN52 CMTM8 SLC35F3 CLIP1 MIS18BP1 CHEK2 GSR CAPN2 ACTN4 SIK3 OTUD7B CAMK2G NUDT19 NDUFS1 RAB10 UHRF2 HSD17B4 LYN RPL32 HMGCS1 PTPRK UNK UBR1 TASP1 DOCK10
EPB41 UBE2E2 TRIM56 ANXA2 FCHSD2 PRRC2C BIRC6 NT5C3A ANKRD27 PTPRG TTC7A PPP1CC MEIS2 CIP2A BCL2L1 SLPI RAD51B LRPAP1 MAP7 VPS8 MOB1B OLA1 MAP3K8 SRGAP1 PDCD6IP
SEPTIN9 SF3B2 ATP6V0A1 ATXN1 TOP2A MED27 RASEF EIF4G3 SCN9A NBEA WEE1 DENND4C NAMPT SMG6 IREB2 TACC3 SEC13 MRTFA DNMBP CTSS SCFD2 CNKSR3 HINT1 MAP3K1 MYH9
ATAD5 LDLRAD3 CDK13 TRPM7 FRK ANKRD28 JMJD1C ASAP1 SLC39A6 SQSTM1 SCAF11 CLK4 GCLM RAB6A HMBOX1 ABCC2 SLF2 VPS13B EXOC4 SLC7A11 L2HGDH CMSS1 SLC7A5 WWOX TULP4
BPTF STK24 ANO10 BICD1 MTCL1 MMAB KLHL22 RPS2 UBE4A EIF3H RPL26 EIF2S3 UGDH GFOD2 SENP5 TNS3 RPAP3 PARD3 DDX6 PHGDH HERC2 KATNBL1 RNF213 STK38 CMPK1
MPG SSBP1 POLK AKR1C2 PIP4K2B GNE XRN1 LMNA NCKAP1 GATAD2B ENOX2 IMMP2L KANTR ITSN1 ZRANB3 KIF18B OPA3 SYNRG RPL37A TAOK1 OPN3 PAWR CHD6 CEP112 RBM47
PLS3 ZNF652 SBF2 CDC42SE2 FKBP4 ATM ATAD1 APBB2 MAP4 EEPD1 MAP4K5 KLHDC10 CSNK2A2 ZKSCAN1 ANKRD26 SUCLG2 CUEDC2 ITFG1 PDE1C PTGES2 PAFAH1B1 LTA4H NR5A2 RNF41 NUP107
SPATA17 SPRED2 WASHC2C SYT1 TTC3 SHLD2 NAT8 CAMKMT RNF103-CHMP3 RGS3 MCM4 LARP1 PLCH1 NEDD4L MCU TMEM164 DIPK1A SNTB1 KLF7 ZNF280D AREG FOSB BLVRB GPHN CD99L2
CCDC88A CEP128 ZSWIM7 FOXM1 GALM TAC4 TAF9B NFATC2 MAML2 KIF3B BTAF1 MSH3 ATAD2 TMPO ALDH3A2 VPS13C RABEP1 KIF1B EPB41L1 ABCC1 MAGI3 UBTF SHTN1 TANC2 TRIML2
WAC CTCF FANCI PACS1 SETX RPS27A HACD2 ATXN7L1 PRR14L ANXA1 ZNF274 PATJ ATG7 SERPINE1 CARS1 SZT2 PPP4R3B PKP4 DCLK2 KRT7 ANKRD12 DNAJC1 NRG4 ERMP1 NUP35
VIM APIP HP1BP3 LAMB1 PCDHB16 RPL23A GRN GPC6 CXXC1 EXOC6B ZFAND6 AP2B1 SUMF2 FBXO31 GLIS3 HIBADH STRBP SPG21 CDK5RAP2 TGFB2 NFIA ZSCAN5A PPP1R13B CLSTN1 HMGA2
ZNF609 BTRC LACTB2 MARK3 TRAPPC13 SEMA3A DNM3 SLC20A2 ZGRF1 ATXN2 GBE1 RBBP8 WDFY1 MYO19 RRM2 LIMD1 RABEP2 DST NT5C2 PLEKHA7 BMPR1A FUBP1 KPNB1 BID GSK3B
ZDHHC13 ARRB1 FANCA DLG5 ACBD6 NCKAP5 NME7 HNF1A YLPM1 ARHGAP11B ZNF367 PTPN9 IL18 SLC25A43 DSTN MAN2A1 WWTR1 FOXP1 HS2ST1 GPBP1L1 POLA2 NAP1L4 LIN7A VKORC1L1 MEGF9
TMEM117 LRP8 TEAD1 CDC42BPA RPL31 TRAM1 CHN1 PPP2R5E CENPP PXDN PRKCI ANKLE2 SYNJ2 TXNRD1 TBC1D12 SH3KBP1 PCGF6 ZDHHC21 NPEPPS GNB1 TANGO6 PSMD1 CNTN1 SMC3 LRRFIP2
SIPA1L3 PDE4D RPS4X CHRNA5 WDFY3 CLIP2 RPLP1 RALGPS2 MBNL1 GTF2F1 GPR39 LARGE1 ALCAM BCAS1 LCLAT1 FGD4 RNASE3 LRRC1 USP5 BCAS3 NRP1 PTRH2 AKR1C1 DIAPH1 BZW1
FADS2 STAT1 PPARG CERT1 TUBA1C MAP3K5 TBC1D1 GCLC RNF217 AAK1 RPL19 ABHD12 PITPNB GPR135 ZC3H3 RAD9A KIAA0319 UBAP2L SMURF1 DOCK3 FEZ2 WDPCP RANBP10 SUPT3H NR3C1
SRPK2 DHRS3 MSRB3 MECP2 ATP8B1 LHFPL2 JAK1 TMCC1 VEZT MARCHF7 MLLT10 GNAQ PIEZO1 EDF1 TBCD EREG ZNF148 DHCR24 SLC2A1 RFC5 INF2 RBM12B DOP1A INVS PACSIN2
TUBB CWC25 SEC23IP SYNE2 MACROD1 ATP6V1H UBR3 ZFP36L1 BTBD7 ARL15 MOSMO TBCA SFTPA2 AURKB CNOT10 PDSS1 ZNF407 TRIO AHNAK2 CTSD STX8 PCCA SEC63 ACTR10 GOLPH3
FAU GPX2 MYOF GIPC1 PCDH9 FBXW8 RBBP6 POLA1 TAF4 MAP3K13 NAP1L1 COL4A4 KANSL1 S100A10 NME1 OPTN PMEPA1 MBTD1 EIF4B CD151 PTDSS1 AFF4 EFTUD2

Down-regulated or lower (500):
TP53 RPL7A THUMPD2 PDE10A DCBLD2 SH3D19 PAK4 STK32B SNRNP200 ITSN2 FOSL1 CENPK GPRC5A COP1 ITPRIPL2 ADGRA3 FTL RPL3 UBE2H P4HB VMP1 SGMS1 OGA MPRIP SSH2
TBL1X MASTL MRTFB R3HDM1 JUP NQO1 TTLL6 DUSP16 ADAM17 PLAUR KLHL29 ANAPC5 GRAMD1B MYDGF LARP4B PSME4 TMSB10 WWC1 PNKP DNAJC5 PIAS1 AKR1B10 SPPL2A HLTF ACTN1
HECTD1 YWHAQ RAPGEF2 USP47 ZBTB35 RNF19A DENND5B PRDX1 TCP11L1 ADNP NRG1 IBTK TM7SF3 USP36 ZFYVE16 ANTXR1 IQGAP2 BRD3 ZNF532 KHDC4 EFNA5 ARHGAP26 FYCO1 NHS VPS54
KRT18 KIAA1549 FN1 ARID1B MAP2K4 TBX18 CNTNAP3B CALR SIN3A GPCPD1 GOLGA4 RALY SLTM MAP3K14 CSPP1 MYADM PAQR5 PUS7 HNRNPU GFPT1 RNF145 UNC13A CCND3 TSPAN14 EML4
INPP4A CLDN2 AUTS2 FILIP1 NCOA3 ROCK2 RFWD3 MUSK MGAT5 RPS6KA3 DNAAF9 XRRA1 MUC5B SLC30A5 CDK6 TACC1 ERO1A AGR2 CA12 B4GALT5 ADGRG6 BMERB1 FNDC3B BAZ1A ITGB1
MYO18A NSMCE2 AVPI1 FGB RPS19 ECT2 SMC4 VRK2 APP ROBO1 PFKP SBNO1 FGFR1 MKI67 HSPG2 HECW1 RHPN2 EVI5 RERE RPS3 EIF4G1 TBC1D5 STOX2 ARHGEF28 FRMD8
ALDH3A1 PKM CHGB LIMS1 SCD SENP6 LDHA ARL6IP5 SMURF2 CD44 FDFT1 PDK4 IQGAP1 SCAF1 CPT1A DPP8 ARHGAP1 ITGB5 DERL1 YWHAG SERINC5 STIP1 DSG2 PDLIM5 CARMIL1
SMYD3 TPM4 WRN INTS2 GMCL1 BAIAP2L1 SH3RF1 ZZZ3 IGF1R ITGA3 SUSD1 RPS18 CALU SLC12A2 BRWD1 KDM3B RPS11 MAPK1 RAI14 TBC1D22A WWP2 DDX52 KANK1 TCF25 USP8
PDIA4 LANCL1 SLC39A11 ADAM10 SLC23A1 TAX1BP1 SMOC1 FGG XPNPEP3 SEL1L SSR1 CPNE8 PARN CD109 CATSPERB NOSTRIN BICC1 UTRN CLMN WDR20 PLSCR4 NPAS2 THSD7A ANKIB1 IGSF11
MVP VPS35L KDELR1 MYO9A PTPRF SNAP25 NUFIP2 MAML3 PDZD8 NUP98 FBXL2 RALGAPA2 KDM5A DCP1A WDR26 RPS12 RBMX SCARA5 IGFBP4 WSB1 SFXN5 ABI1 MYO1E RIOK3 PAN3
XRCC5 HSP90B1 PSMF1 AQR NRIP1 HDLBP PSMD5 B4GALT1 DYNC1H1 RAB2A CUX1 CSTPP1 RNF216 CYP24A1 KIF13B STIM1 POM121 NXN CCDC92 BCL11B GLS2 PIKFYVE RPL7 NUP160 PTBP3
SLC25A3 MDN1 CSDE1 PEAK1 FAM107B TPI1 ATXN7 ASCC1 LBR TUBGCP5 CYB5B PKN1 EPHA2 GAPDH PRKCA LARP4 SPTBN1 WWP1 ECPAS GRAMD1A RPS5 ZNRF3 PIK3CB CEACAM6 COBL
TNFRSF10B COMMD10 USP3 UBAP2 UBL4A KMT5B MINDY2 SLC16A3 SPPL3 POLR1A GABRB3 ABCC3 HSPA5 MLXIP CACNA2D1 MAGED1 PFN1 PLIN3 SLC38A2 RAN NHSL1 ZNF518A TM4SF4 LDLR RCOR3
CCDC57 ELOVL6 PAPPA BAZ1B MICAL3 MAP1B TPR SNX17 EML2 NTN4 GPRIN3 RAB1A NCAPD2 NEDD4 KIF4A TGM2 VCAN TFPI ASPH EIF1 NFE2L2 GPRC5C ILRUN NFX1 WDR43
ACTR2 FAF2 EPAS1 FLYWCH1 LTAP1 SMARCA1 PGRMC1 CST1 NEO1 CBX5 PSD3 ST6GAL2 KTN1 RRBP1 TRIP4 LMBR1 ACSL3 SH3PXD2A TM4SF1 LDLRAD4 HNRNPC ZMAT4 GOLM1 THSD4 ARFGEF2
USP32 MDM2 IARS1 GART SEPTIN6 GNPDA1 COX8A PPIG CYP2S1 ATP2B4 SPATS2 PPIB RBM26 ASXL1 UIMC1 SINHCAF PRKRIP1 PTPN13 ZMYM4 ATP1B3 SNX4 FLVCR1 TAOK3 GGNBP2 HADHB
MYCBP2 REEP3 TMTC2 NFAT5 KYNU FCGBP DNM2 HECTD4 LRP6 SKIL PDE7B SMARCC1 PDE4B CHCHD2 IGF2BP3 TGOLN2 ARHGAP42 HOMER2 TLN1 PAPOLA NECTIN2 ADCY8 SRFBP1 MTHFD1L RUFY2
MIA2 RIC1 MBTPS2 EVA1C RHOF TUBD1 KRT81 SCAI IMMT MCM3AP VASP TNS4 SLC38A9 IQCB1 CLU PTPN12 ZNF331 AXL MUC5AC MBD5 SHANK2 PTPRJ ETFA PTCD3 EIF2AK2
KIF13A ZMPSTE24 ASCC3 YME1L1 OSBPL3 LRPPRC KIAA0319L IGFBP3 SYNGR2 SND1 SREBF1 KLF5 ZBTB38 PITPNA TRIM28 EPN2 DNAH14 ERC2 AKAP12 TBC1D8 HSPA9 RHOBTB1 SEC11A MAP3K20 NOLC1
MKLN1 CELF1 PLEC CCNYL1 WIPF2 RNF4 EIF3A VDAC2 RDX PLA2G4A SMAD2 CEP95 SCMH1 USP9X SLC22A3 VCL LARP1B ANKMY2 AGAP1 LPGAT1 HIPK2 TTC1 PABPC1 CACNA1D CDC42BPB
